Organism: Homo sapiens
Source: Harmonizome dataset NIBR DRUG-seq U2OS MoA Box Gene Expression Profiles
Set type: drug perturbation
Association: gene-drug perturbation associations by differential expression of gene following drug perturbation
Measurement: gene expression by RNA-seq

Increased expression (11):
CCNI PRR11 TXN2 SMARCC2 ZCRB1 AHCYL1 PMEPA1 TRIOBP SOX4 ZNF106 CELF1

Decreased expression (12):
MAGED1, SF3B6, ZNF740, MYL6, RXYLT1, NFKBIA, FHL2, LRRC37B, URGCP-MRPS24, JDP2, RPL11, RPL4

Set: AB-90-YR46_0.1uM
Dose=0.1uM, Prazosin, ADRA1B antagonist;Apoptosis Inducers;CDK1 Inhibitors targeting ADRA1B, CDK1 (Novartis, 4893)
Link: https://pubchem.ncbi.nlm.nih.gov/compound/4893
